ATP11A
Homo sapiens, CM4AI KOLF21J CRISPRi Gene Perturbation Atlas, Harmonizome

Up-regulated genes (202):
GABRA4, ADGRF5, CYP4F12, TRIM31, PMCH, AGR2, PCDHGB3, PCDHGC4, OR5B12, ARMCX1, MUCL1, PRELID3A, NANOS2, SKA3, UGT1A7, IL40, SIRPG, XRCC4, OR56B1, LSMEM2, CCDC166, PGM2, EBF2, NANOGNB, TRADD,
AVPR2, GPAT4, CELF3, OR1L8, ITK, PIK3R6, MTNR1B, TBC1D26, GPR31, RASSF4, ST6GALNAC1, IL6, OR9Q1, AJM1, PMP2, PGM2L1, SERPINE1, DNAH12, HES2, GNA15, DNASE2B, PRB1, ATP2A2, PCDHGB4, PLEKHA4,
GNG5B, SPATA31H1, YBEY, CENPH, TMA7B, PCDHB6, TGM5, PGCKA1, SRMS, SLC15A4, KCNJ16, MMP20, GATM, LEF1, ARSH, RSPH1, DERPC, ZNF552, RBP4, AQP8, CXCR5, MYO9B, RAB36, NYAP2, RHPN2,
RBM24, LIN28A, GPR50, MGAM2, PKN2, CARD6, NUTM2F, OR10A6, TAL2, KCNA2, SCGB3A2, ZNF534, FAM237B, WNT11, RHBDF2, TSNAXIP1, ZNF705A, SLC26A9, ERMN, PIK3C2G, FBXO39, CDCA5, CCN4, SNX12, PLA1A,
YIPF7, IGF2R, PRPH2, TAS1R3, HSPA6, SCYL1, TOPAZ1, PASD1, MSX1, ZCCHC18, BCL2L15, CSF3R, S100A9, XCL1, MAB21L1, MEIOSIN, DAO, DQX1, MLN, LPO, KRT80, NDP, PGBDF, MDFIC2, SELENOH,
ADGRE3, IMPG2, CX3CR1, PADI6, OR52E5, PLA2G2D, NGB, NOBOX, TMEM100, SPATA32, ACOT1, PLCH2, POSTN, ANKRD30A, MSANTD5, SPATA25, PRSS38, ARHGEF25, LY6G6F, ADORA3, LOX, PNMA8C, IFI35, WFDC13, RND3,
SPRY3, WDFY1, RAB44, TPH1, BLID, NR4A3, UBA2, FRK, PPP1R27, SPAAR, CASP6, LRRC56, PIH1D2, TRPM8, OSTN, ANGPTL6, AADACL4, NTN3, RTL9, FLVCR1, FPR2, ANXA2R, FAM240A, BOLA2, ABHD16B,
CD8B2, MRPS14, H4C15, TMEM235, NOTUM, KLK6, TMPRSS7, ZNF875, FAM131C, MYBPC1, CHRNB3, THAP8, CREBRF, KIAA1755, METTL25B, OAZ2, DNAAF1, HR, MICU1, OR2AG1, CD48, TGM6, GALR2, PRPF3, ETV3L,
INHA, TBX20
